# pronetalol

Organism: Homo sapiens
Source: Harmonizome dataset LINCS L1000 CMAP Chemical Perturbation Consensus Signatures
Set type: small molecule perturbation
Association: gene-small molecule associations by differential expression of gene following small molecule perturbation
Measurement: gene expression by L1000 assay

Decreased expression (2):
HMG20B, RBM34
